Organism: Homo sapiens
Source: Harmonizome dataset GEO Signatures of Differentially Expressed Genes for Transcription Factor Perturbations
Set type: transcription factor perturbation
Association: gene-transcription factor associations by differential expression of gene following perturbation of transcription factor
Measurement: gene expression by microarray

Increased expression (1640):
RGS5 PSG9 PSG1 ENTPD3 PABPC4L SLCO2A1 PRND ANXA8L1 CNST MMP12 ODAPH SLC44A1 UGT1A3 LYPD6B NPPB CD274 SIX1 KHDRBS3 LPAR1 COL27A1 MAOA SPANXA2 CEMIP ABCG2 HHIP
ABHD17C SLC27A2 PRSS23 UCA1 BMP5 RASSF2 HSD3B1 PCLO OAS2 PGCKA1 NAV1 RBPMS DPP4 SORBS2 ZEB1 MATN2 MPZL2 IRX5 CYSTM1 TMEM71 TRIM62 LOC283070 KCTD12 ADARB1 JCAD
UBASH3B RETREG1 TUFT1 LUM PDE4DIP CAMK1D GPR137C PDLIM1 ST14 TNFRSF11B CYP1A1 CFAP95 GSTM4 LOX PSG7 CRISPLD2 ITSN1 NUP210 MXI1 MCTP1 ZNF204P PTGES SPANXB1 ARHGDIB TLE1
ZNF641 RBP7 ENAH TMEM141 SRGN PAPPA MOXD1 PXDN COL8A1 PSG5 ASAH1 VLDLR NT5E ABLIM3 CUX1 ADGRF5 GALNT3 ARHGEF28 MFSD6 ARAP1 TNIK SAMSN1 TMC5 RIPK2 COPZ2
KLHL24 IFITM1 CFL2 RGS4 CTAGE8 LINC00294 NNMT CDK17 ZDHHC9 SLC17A5 PRSS3 EDNRB STRADB IFI27 ADAMTS15 INHBA AK4 CARD8 EPPK1 MARCHF3 NPAS2 KRT81 CDH11 HS3ST3B1 SPINT1
NDRG1 DAW1 MCOLN3 TNFAIP3 GFUS MMP3 SUSD3 HECTD1 HPCAL1 MLLT11 CDS1 SAA2 LOC338620 DENND1B AREG ARHGAP32 ZG16B IGFBP1 BANK1 TAGLN SERPINI1 ANXA6 VEGFA RHPN2 SGK1
CCDC80 HBEGF UCP2 ARHGAP18 CHMP4C DDX10 THSD4 MYO10 FBLIM1 GLI2 NHERF2 FLNB NUDT5 AKR1C3 RAB9B LAPTM5 SLC12A8 RBM47 EPB41L5 IFT43 GULP1 AMPD3 NANOS1 MRPS23 SH3RF3
TFEB SHISA2 ESRP2 DIPK1B SLC7A11 PLIN2 FOXQ1 DST SMYD3 ZBED10P CPEB4 CCDC3 CPED1 ELOVL6 LPCAT2 TRIM6 VEGFC SDHAF1 DECR1 FAM174B ZNF804A GSTM3 OASL MYO5B HSD17B4
TRIB2 TEX2 AGRN MILR1 CFLAR LRRC20 SPANXC CUL4B NCOA7 DPYSL2 FN1 RFESD STAT4 CAVIN3 LRATD2 NHEJ1 OTUB2 AP1S2 SMCO4 RCAN2 EIF5A2 PDE8B H2BW4P ENPP1 CALB2
EDN2 DEPDC1 GATA6 KRT34 SLC44A2 IGDCC4 ZYX TCN1 ADAMTS9 IFIT3 DUSP2 P3H2 SLC38A4 STING1 TNFRSF1A SOCS3 ITGA2 METTL23 RNF182 FBXL3 PCGF2 DAAM1 MAN2A1 SHB SLAIN1
G0S2 GLRX FST TNS3 YY1 PAG1 PMP22 ZNF165 CLCN5 AKNA HEY1 NEK7 KRT14 BID AASS TUSC3 VEPH1 CLDN4 SEMA3C RBMS3 OSTC RGMB F2RL1 ZNF365 GSTM1
TXLNA SLC40A1 OSMR S100A3 SERPINE1 SAMD9 IL13RA1 LRRC1 HKDC1 PPL TCF7L2 PUS7L HSPB8 NQO2 IL1A ASAP1 CALHM2 MAP6 SIK3 LOXL1-AS1 LOXL1 MAST4 MAL2 TBC1D1 EGLN2
PRICKLE1 MARK4 PTPN3 CELF2 RILPL2 CTAGE9 CBR3 PDLIM4 ULBP2 NCOA1 SLC35B4 PRKACB PEG10 NIBAN2 F11R SLC20A1 GPRC5B NFKBIZ CSF1 TGM2 IRS1 MGAT5 MELTF SMPD1 BAIAP2L1
PITPNM3 ADGRE5 OTUD1 LIMA1 SH3BP5 TPBG ARHGAP24 GYG2 RASA3 MDK ADRB2 PSG6 BACE2 COL4A5 ANKRD50 IFI16 GLA OGFRL1 OVOL2 NAMPT GREB1L ROBO4 CST1 PSG4 ACSL5
CMTM4 ZNF385B ZNF561 ATP6V0E1 NMU DMKN CCDC14 SATB1 ADSS1 SPRY4 NAV2 TSPAN14 SLC4A4 NEGR1 LYPD6 ACOT4 EVI2B PRNP ADGRG6 JPT1 CXADR TPD52L1 ANK3 LMBRD2 CD59
HAS2 EPB41L1 CACNA2D1 NECAB3 LIPG TBC1D2 LRRC8D CLDND1 FAM8A1 DAB2 ARL6IP5 LTBP1 ZXDB CHRDL1 WNK1 MYO1E CCDC69 UQCC1 PFN2 CLIC5 C4BPB MED1 ABCA1 UTP23 SH3PXD2A
PAK4 FOXN3 AFAP1L1 UBE2F UGT1A1 S100A16 MGST1 CCNYL1 KRCC1 ACOX2 FOXA2 EMP1 PNRC2 SLC43A3 BTN2A1 MCM4 ME2 AFF3 PJA1 CAMK2D EPCAM DEPDC7 ABCC3 JADE2 SLC47A1
SLC7A5 FABP5 ESAM TBC1D7 TSC22D1 TGFBI GSE1 ALKBH6 GPC6 APCDD1L SLIT2 BRD3 SLC39A10 AOX1 CITED2 GSTM2 LOC727820 C1orf21 NR3C1 IFI35 NFATC2 CCNI TSPAN13 IER3IP1 BCAP29
B4GALT5 SPTLC2 RHOD ATP13A3 NXPE3 LY6E ABL1 CENPV ARL5B UBE2J1 LAT2 NGEF ATP2B4 CYB5A LACC1 PHYHD1 YTHDF1 SPATA20 HAGLR UBQLN1 SH3BGRL SQOR PLPP3 LINC01138 TBC1D8
AKTIP COA6 GPR68 TNFRSF10A TCEAL3 MYBL1 CDH4 SCG2 LARP1 CCNY AQP3 PHLDB2 GABRE ZNF823 GALNT5 VTA1 NFKB1 FZD1 ATG3 LIX1L KLHL29 ERLEC1 TARS3 SOWAHC ARHGEF34P
LAMC2 NIBAN1 HIGD1A CNOT6 ABITRAM GJA1 ABI2 DSEL VIPR1 SYTL4 TIMM10B CDIP1 SMKR1 DDR1 TMEM50A TSTD1 CLCN7 ERBB3 IFI44 NUAK2 CLDN11 ETV5 HMGA1 UAP1 TJP2
PAM IRS2 CASP4 B4GALT6 DERL2 ADAMTS6 TSPAN6 FOXC1 SPAG9 OAF ENTPD7 SEC31A CCDC90B PRAG1 SINHCAF ARAP2 CARMIL1 DNASE1L1 RHOJ KPNB1 TNFRSF19 TMCC3 DGAT2 TFDP2 C9orf72
HIPK3 PROSER2 COL12A1 ZNF207 LIMK2 RXRA ETV6 AAK1 ANKRD13A RASGRP1 ABHD4 HHIP-AS1 YIPF6 PTPRK STOM TMSB15B STX3 RBM22 BMAL1 NEBL WDR5 GCH1 BTN3A2 RUNX1 ZNRF1
NFAT5 FYTTD1 FERMT2 OR7E14P NEK6 GLUL NEDD9 CDCA7 PACC1 FHL2 IL1R2 LPL STYK1 DIRAS3 SMAGP TACSTD2 ZNF420 LONRF2 PML ANXA1 OSBPL1A MTHFD1L SLC7A2 SLCO4A1 RRBP1
S100A2 ANKRD28 LOC374443 RAB30 STS PRMT5 S100A4 ZCCHC24 MEPCE MAPK13 GRAMD2B EEIG1 ELOVL1 BTBD10 FAM220A NDUFC2 FKBP5 POMZP3 LRPPRC PPP3CC NAIP SORCS2 USP48 CKAP2 ABHD6
MET TMEM45B HERC5 IGFBP7 GJB3 PARVA FAM13A PSTPIP2 AHNAK2 TRIM8 FAM167A GBP2 GATA2 ZNF512B SH3GLB2 MFN1 ALDOA RNF145 IDNK SPTAN1 PLCXD1 PSTK SLC22A5 HDGFL3 PARP6
MCRIP2 SPDL1 DUXAP10 MDFIC FOXN2 ATP8B1 PKP3 HIP1R MGC27345 CCRL2 MAP4 STK10 ANKRD6 CEP57 TMEM40 PLLP DLEU1 ISCA2 SBF2-AS1 MCAM BAZ2A SLC1A4 PLCL2 MMP1 RAP2B
BCORL1 NPM1 OPN3 SESTD1 OCRL PGM2L1 IVD PLA2G12A AP2S1 NEDD4L SCARA3 BLTP3A CCDC190 PLAU CRNDE AK5 COXFA4 DMAC2L LIPA TEX10 SP110 CIZ1 FAM241A RPS6KA3 SHKBP1
USP40 SDC2 MSRB3 PLSCR3 FOXO1 EFEMP1 GALNT18 RIMS2 GM2A RSL24D1 PPM1B CIAO2B UTP11 CXCL16 TXNL1 FJX1 ATP1A1 ATXN1 SRGAP1 TBCE LRRC75A LYPD1 C1orf122 EHF SACK1H
PDCD6IP DNM1L C6orf136 CYP24A1 CALD1 RXRB IL7R DENND2D TMEM139 SRGAP2 MAPK8 IKBIP ARID5B CREB3L2 ATP6AP1 JKAMP EPHB2 DPY19L1 OSBPL10 GFM2 MEST CAVIN2 ARHGAP31 AKR1B1 ETS1
REPIN1 ZNF618 PHTF2 SIPA1L1 STEAP3 TRIM21 MST1R OR7E35P ZIC2 PXYLP1 TMEM51 EPHX1 CDV3 ARL4C RAVER1 FAT4 SMAD1 TRIM2 CTPS1 CCN2 HERC6 GLCCI1 VGLL3 STAT6 SORD
LPXN BPNT2 FYN ABHD11 MESP1 ADK KCMF1 MBOAT2 POLR2B MOCS2 DOCK11 FARP1 TUBB2A PLAAT4 CYB561 CDK15 VXN ALDH3A2 CA12 NDC1 ARHGDIA ERMP1 PTX3 MICALL1 CRADD
RALGAPA2 CYP1B1 AKR1C2 RAB11FIP5 CHKB NSUN4 LINC00261 TM2D3 NSD2 DSG2 TCERG1 RGL3 TSPAN12 PVR ETV4 PIGK NIPA1 DMBT1 ENPP4 HMGA2 PEBP1 FXYD5 GALNT10 MCOLN2 GDPD5
CCDC124 KRT18 GPR87 LOC154761 TNC RAB38 TMPO RRP36 GTF3C1 NRP2 EFHD2 BHLHE40 ECSIT PMEPA1 RBM8A TPM1 DHRS7 PKIG DUSP6 GIT2 CYBRD1 MRGBP NUAK1 ASAP3 NCAPG
MMP19 FOSL1 ADGRF1 TMEM158 PRKCA AGR2 SSH3 PBX1 RBPJ DUSP5 PLEKHA1 NOL8 CDC42BPB KSR1 PLAT MACF1 BBS1 PTPRG B4GALT4 APBB1IP HEATR5A OLFML2A AKR1C1 RSRP1 BLVRB
PHF11 MISP SOCS4 FAS SLC25A37 POLDIP3 KLF13 SERPINA1 MOK DDAH1 RBBP4 SOX13 STK39 FGF5 ARHGEF5 LAMP2 STAM UBTF YTHDC2 CDK6 PTPRR KIF11 GALM FAM107B FLJ23867
JAG2 CDC6 ZDHHC21 PGM2 FNDC3B MYBL2 ECHDC2 GLIS3 DNER KIAA0586 ANXA5 HSP90AA1 TLCD4 CCDC59 PIK3C2A EPHA4 DTWD1 AKT3 TCOF1 EIF2AK1 CCDC127 SH3TC2 NECTIN3 CYB5R1 TIAM1
FCMR PPP1R26 CREM SH3GLB1 DIPK1A SLC41A2 VMA12 MYADM AS3MT FRMD3 CARINH ELK3 LOC100506718 THBS1 AK2 CHRNB1 GSKIP TPT1 EVA1C LYRM7 SMARCB1 SELENOW ETV1 CHST11 SPRED1
SYAP1 SLC35F3 TMC6 PRDX5 MUC1 AFAP1L2 DPP7 ADGRL2 MYH10 JMY CHPF2 SPECC1L ATP5MC3 SLC30A1 CXXC5 RBPMS2 IRX3 PHACTR2 DET1 CWC25 SLC67A1 MIRLET7BHG RAB18 MOB3A RECK
STK4 CAT PAPSS2 CDH1 GPATCH2 HIP1 SH3RF2 EXPH5 RHBDD2 NOPCHAP1 LIMCH1 CLMP DEF8 GNS ANKRD39 TRPT1 CLIC3 CGGBP1 HOMER3 WDR54 PTER CD47 PPME1 TSLIG3A POLD3
AIG1 TCP11L1 DECR2 JUP TMEM39B BCCIP ATP6V1E1 MEGF9 SORL1 UBL3 ABTB2 MYH15 SLC39A8 INF2 ARSJ STEAP2 SENP7 IPO5 PSAP NTN4 PDZD8 SLC39A4 VPS33B CRYZL1 HNMT
TMEM245 CLU SRPX FRMD4B GLIPR2 CDK5RAP1 SERINC2 MAP1B H2AZ2 CDC26 CTSC TRAF4 HEG1 EVA1A LOC284023 MICAL2 SVIP INPP5E TAX1BP1 ADAMTS12 MRPL4 MCFD2 BTN3A3 FOXF2 SSBP3
PPARGC1B ADM CCDC6 CBL MAD1L1 ZCCHC17 U2SURP PPP1R13B SLC25A44 SNX16 SRXN1 GPC1 C1GALT1C1 GCNT1 SYNM KLF2 PPP3CA-DT PTPN23 ATG4A DPYD MRPS35 POLR3G BTG3 DACT2 MICA
CORO2B GAR1 PPP1R18 GLIPR1 PLD1 PHKA1 ZNF114 NUP107 RNF103 ATOSA FAT3 MARCHF4 NPC2 GDE1 FAM177A1 ZMYM6 CHST2 MED22 ABCD3 FMNL1 TMEM127 CCDC85A PIP4K2A SLC31A2 NUP62CL
FZD2 SYDE1 PRPS1 SAMD1 IFNLR1 DERA SPRY1 MOB4 MBNL1 RDM1 NR2F6 ADAMTSL1 SERTAD2 PHF10 MARVELD2 LRRC37A4P AP1M2 LHX9 SMTN PRXL2C KITLG ANKHD1-EIF4EBP3 ZHX3 AGPAT1 PCBP2
KCTD14 TRERF1 MT1H LAGE3 MED15 MLF1 TRIOBP WDR44 MRM2 CEP83 RBM7 PLPP1 CKLF TRIM29 CHST7 MYLK PRR5L MECOM MYO1B PECR HIPK2 CTPS2 UNC13B FSTL3 SDC1
RIOK1 MMADHC RPS6KA5 ALG13 TAF5 EIF2AK3 MCM7 MFHAS1 QTGAL CPE GINM1 TDG TM2D1 MTMR1 WLS SLC2A1 FAM171B ENDOD1 CKAP4 STK36 TRAK1 HNRNPR GSDME FBXW4 RTL8C
NKIRAS1 SLC9A1 STAG1 EID2 COCH EMP2 MTR APBB2 IRF2BP2 PDE5A AP4B1 ZNF580 PON3 TAF4B ECE2 DEF6 CEBPG ITGA5 VPS25 IL31RA ZMIZ1 CLIC6 RPL17 TUBGCP3 FSCN1
NREP GAS2L1 PCYOX1 SLC25A45 LOC730101 DNAJB11 SH2D3A FIGNL1 RAB11FIP1 QKI IFI30 ECHDC1 MRPL2 FKRP PTPMT1 WT1 CST3 CLIP1 FUNDC2 GASK1B CCNG1 AP1M1 PDE8A ATMIN MYO5C
NAT1 UROD IGFBPL1 ZFP36 MAP4K4 EPAS1 RIT1 HCFC1R1 GSR CMTM8 RBM17 CCDC150 TMTC2 PABPC1L VWDE ACSL1 IFIT1 CENATAC WWC3 STMN3 BDNF MDM4 ANKRD44 PITPNC1 EVI2A
ATP2C1 ADAM12 DOP1B TMEM14A POLR3GL ZNF600 KRT15 SMARCA1 HDAC1 GMFB FUCA1 SOCS5 ANKRD29 APOOL CDKL1 UPRT MOCOS COMTD1 SHROOM2 MBD1 PLCE1 NEU1 RNASET2 TMEM65 SDAD1
KIAA1217 FBXO34 LIF TBC1D23 H1-0 SURF4 CDKN1A GLTP CPTP SP1 LATS2 ANKH PDCD4 ELMO2 DNAJB4 TOMM34 MFN2 CABIN1 PAIP1 FGFR1 ZFAND2A SH3BP4 SMARCC1 AFAP1 FADS3
AP3S1 NENF SMAD5 GGA2 HNRNPA3 IGF2BP2 KIF20A GRTP1 SMAD3 PLAAT3 SORT1 TNFRSF11A PTPN22 PRPF38A ECI2 TMEM248 IFIT2 CNTRL DHRS3 GNPTAB GORAB STMN1 MT1HL1 C19orf33 AVEN
PRKAR2B SERTAD4 GAD1 LYRM1 PXDC1 MYO9A PELO BAIAP2-DT CBX4 MSH2 TGFB2 PYGB HDAC6 LANCL2 SLC1A1 GALC HSF1 PSMG2 SF3A3 MT1X ATG4D GRK3 SHC1 PSMA6 GAL
LSR TRIM38 IL1RAPL1 REXO2 NASP CDKN1C KLC3 SNX13 CREG1 RMI2 SIX4 NDUFS1 SSTR2 SLC67A2 CTNNAL1 CA2 PUS7 TTC32 C4orf46 CD40 MIER1 KIAA0513 TMEM131L RFX5 ZNF622
TOR3A FSTL1 DTD1 SLC35H1 PHLDB1 FHIP2A CDON TAF9B RAB3D DMAC1 CYP26B1 EGFR GYG1 ZMAT3 GSS TMEM243 WNT5B SLC2A6 PDSS1 KIAA1549 SEC24A CDK4 ZBED8 TANC1 PCK2
MOSPD1 CYTH3 PSMB5 EPDR1 FOXP4 AP1G1 SLC12A7 LINC00623 RPS23 OSBPL2 PPARG NDFIP2 ENOX1 EEF1A2 TMEM219 NAXE F2R DHRS1 COQ10B MTIF2 ZNF740 SYNJ2 MVP SCMH1 POLR3C
NHS TRAF3IP2 MRPS25 NFIA BNIP3L STAC CRACD CDCA8 CASC3 HNRNPUL2 PRKCSH SLC9D1 FAM3A CPOX ADCK2 HNRNPA0 FANCD2 REEP3 RBM26 LMTK2 DYNLT1 GNB4 KRT19 PEX3 PRDM11
CPA4 SYT15 TUBA1A ZSWIM6 PREPL UGT8 TUBB2B HMMR FOSL2 GLRX2 PGRMC2 TCFL5 KRTCAP2 NOG LRRC37A2 USP36 SERBP1 MAPK1IP1L EXOSC3 SSRP1 VCL IFRD2 CAPRIN1 PRKCE DGKQ
ZFP36L2 EGFL8 CCL26 SERAC1 RFX1 PDXDC1 FBXO16 STRAP UQCC2 GINS4 F8A3 COMMD9 SMC3 PYGL LARS1 B9D1 ANTXR2 PCDHB14 SNX12 IFT22 CHORDC1 RBMS2 BICC1 KHDRBS1 MAP7D1
TMEM50B ARHGEF2 C12orf75 NUDCD3 ELP1 DPP3 TMEM135 SLC8B1 CASP9 MBTPS2 RWDD2A SHANK2 ABCB7 TIPRL ADAM15 EVL NAB1 RTKN2 CAB39L CALM1 PDLIM7 PDE4D MAGT1 ZNF76 ITPR1
ZBED11 BCAT1 RRM1 ATP11B GSTK1 ZNF195 PTCH1 KLHL42 MAP3K21 ZFP91 RAPGEF1 MRPL47 SIRT3 ABHD12 PLAAT1 LRRC8E RNF115 LONRF3 SUN1 IRAK1 INPP5A STAP2 GADD45A SYNCRIP MIS18A
ZNF362 CYFIP2 NOL6 PARP2 GEM TFG SCAND1 CCN3 CLNS1A FAM135A DGCR2 GMNN WASF1 STARD10 RAP1GAP2 ZNF296 N4BP1 LFNG BAZ1B WDR90 PRKCH AP1G2 LOC283278 ATL1 RPRD1A
CEP104 JADE1 TM2D2 TCEAL4 KHDC4 THYN1 ARMCX5 ABCA5 KRTAP2-3 ARHGEF18 AIFM1 SGK3 CTBP2 STEAP1 RCN1 PPFIBP2 PLBD1 SAP30L PLPP4 DSTN BORA DCLK1 DRAM2 MBD3 FGFR1OP2
MBOAT7 UQCC3 SPOP SF3A2 ZNF266 SLC38A2 PAIP2 RDH10 NOM1 MGAT4B FAM184B ARHGAP29 ARLN MTM1 MZT2A TSPAN1 NCOA5 GPRASP2 HSPA13 ITPRID2 RASAL2 CDCA3 CSNK1A1 SYNGR2 SCP2
ZNF526 GMEB1 TINF2 IL32 MSANTD2 C18orf32 FDFT1 TBC1D4 RBM24 HGH1 TOB2 BRI3 PLXND1 THUMPD3-AS1 TGFBR1

Set: gata3_21892208_mda_mb_231_gof_human_gpl570_gds4080
Study: GDS4080
Link: http://www.ncbi.nlm.nih.gov/geo/query/acc.cgi?acc=GDS4080
